BRD-K06543683_-666_HEPG2_6.0_h_10.0_um
Homo sapiens, Harmonizome dataset LINCS L1000 CMAP Signatures of Differentially Expressed Genes for Small Molecules

Set type: small molecule perturbation
Association: gene-small molecule associations by differential expression of gene following small molecule perturbation
Measurement: gene expression by L1000 assay

Increased expression (60):
- IFITM1 (interferon induced transmembrane protein 1)
- PLCB4 (phospholipase C beta 4)
- CD47 (CD47 molecule)
- SCNN1A (sodium channel epithelial 1 subunit alpha)
- PRKAR2B (protein kinase cAMP-dependent type II regulatory subunit beta)
- PTN (pleiotrophin)
- ASNS (asparagine synthetase (glutamine-hydrolyzing))
- TSPAN4 (tetraspanin 4)
- CFB (complement factor B)
- GULP1 (GULP PTB domain containing engulfment adaptor 1)
- HLA-DQA1 (major histocompatibility complex, class II, DQ alpha 1)
- THY1 (Thy-1 cell surface antigen)
- SERPINE2 (serpin family E member 2)
- PLS3 (plastin 3)
- NID2 (nidogen 2)
- WT1 (WT1 transcription factor)
- TMEM158 (transmembrane protein 158)
- GALNT12 (polypeptide N-acetylgalactosaminyltransferase 12)
- CDH1 (cadherin 1)
- NMU (neuromedin U)
- NREP (neuronal regeneration related protein)
- PDGFC (platelet derived growth factor C)
- PTPRD (protein tyrosine phosphatase receptor type D)
- MCUR1 (mitochondrial calcium uniporter regulator 1)
- CD320 (CD320 molecule)
- TFDP2 (transcription factor Dp-2)
- EID1 (EP300 interacting inhibitor of differentiation 1)
- ADGRF5 (adhesion G protein-coupled receptor F5)
- NIBAN1 (niban apoptosis regulator 1)
- CLIC5 (CLIC family member 5)
- GUSBP3 (GUSB pseudogene 3)
- MXRA5 (matrix remodeling associated 5)
- TWIST1 (twist family bHLH transcription factor 1)
- PLAU (plasminogen activator, urokinase)
- CDH11 (cadherin 11)
- COL6A3 (collagen type VI alpha 3 chain)
- MN1 (MN1 proto-oncogene, transcriptional regulator)
- ITM2A (integral membrane protein 2A)
- PLVAP (plasmalemma vesicle associated protein)
- ZSCAN18 (zinc finger and SCAN domain containing 18)
- HTRA1 (HtrA serine peptidase 1)
- VIM (vimentin)
- 1060P11.3
- RAB31 (RAB31, member RAS oncogene family)
- CLDN3 (claudin 3)
- CYBRD1 (cytochrome b reductase 1)
- P3H2 (prolyl 3-hydroxylase 2)
- LDOC1 (LDOC1 regulator of NFKB signaling)
- HPGD (15-hydroxyprostaglandin dehydrogenase)
- RGS10 (regulator of G protein signaling 10)
- CERS6 (ceramide synthase 6)
- VTCN1 (V-set domain containing T cell activation inhibitor 1)
- FOLR1 (folate receptor alpha)
- KCNJ2 (potassium inwardly rectifying channel subfamily J member 2)
- MOXD1 (monooxygenase DBH like 1)
- FSTL1 (follistatin like 1)
- THBS2 (thrombospondin 2)
- RUBCNL (rubicon like autophagy enhancer)
- GOLM1 (golgi membrane protein 1)
- ANXA1 (annexin A1)

Decreased expression (123):
KYNU SLC30A1 CCNE1 SIK1 NFKBIA FOXO1 ADGRG6 CCNA2 MAPK6 CEMIP2 PCSK1 TLR4 AMD1 TGFBR2 CXCL8 SERPINA3 ITGA6 GEMIN4 SOX9 BCLAF1 BTG2 MYC IGL CSRP1 TXNRD1
UBAP2L CDC25A IGLJ3 DNTTIP2 SERPINB3 GCLM CDKN1B LASP1 GNAS CHSY1 MARCKS MED17 FEM1B AKR1B10 SIAH2 TMF1 NQO1 KIF23 MAFF LITAF TNFRSF10B KRT17 IGHD CDC6 XBP1
CCL20 MED1 SNRK STK17A TUBB3 DHRS2 MCM10 WEE1 TOB1 ID3 BTG1 SYNM CEBPA LYZ ST6GAL1 TBX3 CASP7 CYP1A1 POLG2 PLK1 MSH6 GPATCH8 TACSTD2 IER3 TFF3
AKR1C1 PSMD12 BLCAP DUSP6 ELANE NRIP1 AURKA BAMBI KAT6A RAB5C POU2AF1 SLC25A44 MCL1 IGKV4-1 ZFAND5 PIP4K2B BAZ1A SMAD7 IGLV3-19 S100P CEBPZ ISG20L2 IGKC CANT1 CDKN1A
IGKV1-5 NACC2 IMP3 TCN1 ADO BCL6 HSPA1A SACS CTSH SYNE3 TLCD3A ALDH1A1 HERPUD1 FOSL1 NFIL3 ID1 SHCBP1 SLC6A14 SEPHS2 IGLV2-23 HES1 FASTKD5 TCIM
